Organism: Homo sapiens
Source: Enrichr library RNAseq Automatic GEO Signatures Human
Set type: genes differentially expressed between conditions of a GEO RNA-seq study

Up-regulated or higher (250):
ABCB6, ABHD12B, ABLIM1, AC012501.3, AC254995.1, ACAD10, ADCY1, ADRA2C, AGRN, AKR7A2, ALDH5A1, ALS2, AMDHD2, ANKHD1-EIF4EBP3, ANKRD20A11P, ANKS6, ANO6, ANOS1, ANP32B, APEX1, APOBEC3C, APOBEC3H, ARHGAP28, ARHGAP32, ARHGAP35,
ARHGAP40, ARL6IP6, ASXL3, ATP2B1, BAX, BBC3, BBS9, BDH2, BHLHE41, BLOC1S5, BMP6, BNIPL, BORCS7-ASMT, BP-21264C1.1, C13orf42, CADM1, CAV1, CBLC, CCKBR, CCNB1IP1, CCNG1, CD70, CDH2, CDK4, CDRT4,
CES1, CLCA2, CLDN6, CMBL, CNDP2, CNTNAP2, COL12A1, COL1A2, COMMD6, COQ8B, CROT, CSRNP3, CXXC5, DBT, DCBLD1, DYNLL2, EDA2R, EEF2K, ELF5, ELOVL6, EMILIN2, EPS8, ERGIC2, ESPN, EXOC5,
F2RL2, F5, FAM169A, FAT1, FDXR, FGFR2, FMNL1, FOXM1, FRAS1, FREM1, FUT3, G6PC3, GALNT1, GALNT11, GCLC, GJA1, GNPDA1, GSR, H1-0, HAPLN1, HAS2, HAUS4, HDIP1, HEPHL1, HHAT,
HMGA2, HMMR, HNRNPA0, HUNK, IGDCC3, IGFBP2, IGFBP3, IKBIP, IL1R1, INO80B-WBP1, INPP5F, IQGAP2, ISOC1, JADE1, JDP2, KHDRBS3, LAMA1, LDLRAD3, LIN28A, LINGO1, LMX1B, LUM, MANBA, MAP1A, MARCHF8,
MDFIC, MDM2, MEGF8, MMP2, NAB2, NDRG1, NECTIN4, NFE2L1, NID2, NIPAL1, NKD2, NLN, NLRP7, NOTCH1, NQO1, NR6A1, NRP1, NUPR1, ODAM, PAFAH2, PALM3, PALS2, PC, PGD, PGM1,
PHKB, PIDD1, PKN2, PLCXD3, POGK, PPFIBP2, PPL, PPM1H, PRSS8, PTGES3L-AARSD1, PTMS, PTPRN, PXDN, RBFOX2, RENBP, RFLNA, ROR2, RP11-241F15.1, RPS27L, SALL4, SAMD14, SATB1, SCPEP1, SEMA6D, SERPINH1,
SGMS1, SH2D4A, SLC16A4, SLC20A2, SLC22A31, SLC27A2, SLC7A11, SLC7A7, SMTNL2, SNHG32, SNRNP40, SNX18P12, SNX18P3, SNX8, SPATA18, SPP1, SPRN, SPTLC3, ST8SIA4, STK17B, STS, SULF2, SUN2, SVIP, SYBU,
SYNE1, SYT1, TACSTD2, TBC1D5, TBL1X, TCF7L1, TCTA, TEAD4, TFAM, TGFBR2, THEM4, TLR7, TMC5, TMEM165, TMEM191C, TMPRSS13, TMPRSS2, TMT1A, TMX1, TNFRSF10C, TNFRSF14, TNFSF9, TNIK, TNRC6A, TOP2A,
TPP1, TRIM38, TRIM5, TRUB1, TVP23C, U2SURP, UBTD2, UCP2, UGDH, VANGL1, VEGFA, VGF, VIT, VMA22, VPS36, WASHC2C, WDR41, WNT6, XPC, ZNF281, ZNF362, ZNF423, ZNG1A, ZNG1B, ZSCAN31

Down-regulated or lower (250):
ACHE, ADCY9, AGO4, ALCAM, ALDH9A1, AMPD3, ANKRD46, ANO10, ANXA8, ANXA8L1, AOPEP, AP000295.9, ARHGAP45, ASB8, ASS1, ATF2, ATP2C1, AXL, B2M, BAD, BDKRB1, BDKRB2, BIRC2, CAMLG, CARD10,
CAVIN1, CC2D1A, CD44, CD69, CDH23, CEACAMP10, CH507-42P11.8, CHPF, CKB, CLASP1, CLIC4, CLPP, CLTB, CNIH4, COL17A1, COL4A2, COL6A1, COMT, CSRP1, CTSH, CYB5R3, CYB5R4, DEXI, DHX40, DLX4,
DNMT1, DRAM1, DUSP5, DUSP8, DUXAP8, DYRK2, ECM1, EIF4E2, EMP2, EPPK1, ERMP1, F2R, FAM171B, FAR1, FDPS, FGF1, FGFBP1, FGFBP2, FGFRL1, FOXO3, FOXO4, FSD1, G3BP2, GLO1, GLRX,
GOLGA4, GOPC, GPRC5A, HERPUD2, HIPK1, HIPK3, HNRNPD, HOMER3, HPGD, HS6ST1, HSD11B2, HSH2D, HYAL3, ICMT, IDH3A, IFFO2, IFI30, IFITM3, IL10RB, IL6ST, ILK, INPP5A, INPPL1, IPO11, ISM2,
ITGB3, KANK2, KAT5, KCNK3, KCTD17, KIF13B, KPNA4, KRT7, KYNU, L1CAM, LAMA3, LGALS3, LIN28B, LMCD1, LSM14A, LTF, LUZP1, MAOA, MAPK3, MARCKS, MAVS, MBTPS1, MED15, MET, MFAP5,
MICAL2, MOGS, MRAS, MRPL4, MTCL1, MTMR6, NACAD, NACC2, NCEH1, NDC1, NEK7, NF2, NID1, NRK, NT5DC2, NT5E, NUDT15, OLFML2A, OSGIN2, OSMR, OXTR, PACS2, PADI2, PANK3, PCSK6,
PDGFB, PJA2, PLEKHM1, PLOD3, POLR3E, PPP1R14B, PRC1, PROCR, PRSS56, PSG4, PSG5, PSG6, PTBP3, PTS, PXK, PXYLP1, RAB15, RAB3B, RBM15B, RBM38, RC3H2, REEP6, RHOB, RHOBTB3, RHOF,
RIT1, RMC1, RMDN3, RP11-293I14.2, RP5-1187M17.10, RPS6KA4, RTF1, RUVBL2, S100P, S1PR2, SAR1B, SCAMP1, SCCPDH, SEC24B, SEMA4F, SERPINE1, SERPINF1, SETD7, SFRP1, SH3PXD2A, SIPA1, SLC26A6, SLC35B4, SLC35D1, SLC41A1,
SLC46A1, SNRNP27, SOCS4, SOCS5, SPARC, SPOPL, SPRY4, SPTLC1, SRPK2, SS18, SS18L1, STARD4, SUCLG1, TEX2, TFPI2, TGFB1, TGFB2, TGM2, THG1L, TIMP3, TLE2, TLN1, TMEM170B, TMEM184B, TMEM41A,
TNS4, TOP1MT, TP53INP2, TPK1, TRIOBP, TSPAN1, TSPAN14, TSPO, TUBB3, TUBB6, UBE2F-SCLY, UCK1, UHMK1, UPK1B, URGCP, USP15, WHAMM, WNT7A, YES1, YWHAH, ZDHHC8, ZFP36L2, ZFYVE9, ZNF680, ZYX

Gene list: Zfp281 Shapes Trophoblast Placental GSE111824 1
Study: GSE111824
